Organism: Homo sapiens
Source: Enrichr library LINCS L1000 Chem Pert
Set type: genes differentially expressed after treatment with a drug or compound
Resource: https://clue.io/

Up-regulated or higher (76):
AASS ABCF2 ADCY2 ADCY9 ADGRG1 AMPH AOX1 APMAP ARID4B ATP5PF CCNC CCND2 CD4 CDC14B CDH3 CFLAR CHML CLCNKB CTSE CUL9 CYP2E1 CYP2R1 DEFB1 DNMT1 ENPP1
FAM182B FERMT2 FOXM1 GYG2 HLA-DRA HUNK HUS1 IGF1R IGHA1 IL16 IL1R2 INPP5B ITGA2 ITGA4 ITGB1BP1 KAZN KCNA3 KCND3 KCNK15 KERA KIF17 KLK8 KPNB1 LMO4 LMX1B
LOC145678 LY75 MAP2K7 MARS1 MLEC MPP3 NASP NEU2 NEUROD6 NFIB NOX1 NPM1 NPM3 PATJ PRKG1 RTN3 SFRP1 SNAP25 TAFAZZIN TAPBPL TBC1D1 TIMP3 TMEM161A WWC2 YME1L1
ZNF365

Down-regulated or lower (49):
ADAM28, ADH1B, AGK, ALDH3B1, ALMS1, AP1M2, AQP1, ARL4C, ATAD3A, ATP2C1, ATXN7L1, B9D2, BCKDK, BMP8B, C6orf62, CAPZB, CCNF, CD6, CDT1, CELA2B, CEP83, CETN3, CLDN7, CLINT1, CNPPD1,
COL5A3, DNASE2, EGFR, EGR4, EHD1, ERG, FAM163A, GAPDH, GARRE1, GCFC2, H2AC11, HCG4B, KDELR2, KLF3-AS1, NTRK2, NXT1, RASGRF1, RRN3, SGF29, TACC2, TFDP1, TOR1A, YJU2, ZNF287

Gene set: CPC001 HCC515 24H-arachidonamide-10.0
